# CRCGN009_HEPG2_24H:I23

Organism: Homo sapiens
Source: Harmonizome dataset Carcinogenome Chemical Perturbation Carcinogenicity Signatures
Set type: small molecule perturbation
Association: gene-small molecule perturbation associations by differential expression of gene following small molecule perturbation
Measurement: gene expression by L1000 assay

n-(2-bromo-2-ethylbutanoyl)urea 1.27 um perturbation at 24 h in HEPG2 (Carcinogenome)

Increased expression (24):
- ABCC5 (ATP binding cassette subfamily C member 5)
- ATP11B (ATPase phospholipid transporting 11B (putative))
- ZNF589 (zinc finger protein 589)
- HLA-DMA (major histocompatibility complex, class II, DM alpha)
- P4HTM (prolyl 4-hydroxylase, transmembrane)
- PPARG (peroxisome proliferator activated receptor gamma)
- CIAO3 (cytosolic iron-sulfur assembly component 3)
- UBQLN2 (ubiquilin 2)
- NUCB2 (nucleobindin 2)
- CYCS (cytochrome c, somatic)
- AMDHD2 (amidohydrolase domain containing 2)
- RRS1 (regulator of ribosome synthesis 1)
- SFTPB (surfactant protein B)
- NUDT9 (nudix hydrolase 9)
- MAST2 (microtubule associated serine/threonine kinase 2)
- ADGRG1 (adhesion G protein-coupled receptor G1)
- POLG2 (DNA polymerase gamma 2, accessory subunit)
- GNAI1 (G protein subunit alpha i1)
- PSMB8 (proteasome 20S subunit beta 8)
- GPATCH8 (G-patch domain containing 8)
- TBC1D31 (TBC1 domain family member 31)
- CORO1A (coronin 1A)
- SNX7 (sorting nexin 7)
- BMP4 (bone morphogenetic protein 4)

Decreased expression (24):
TLR4 ST6GALNAC2 CDC20 CNDP2 TARBP1 CCDC86 LAP3 LDHD IARS2 ZDHHC6 PCNA TOMM34 SLC7A5 CCNB2 GNAS ZMIZ1 TLCD3A RNF167 AFF4 PLA2G2D NRIP1 IL33 ATF7 SPAG4
